Organism: Homo sapiens
Source: Harmonizome dataset NIBR DRUG-seq U2OS MoA Box Gene Expression Profiles
Set type: drug perturbation
Association: gene-drug perturbation associations by differential expression of gene following drug perturbation
Measurement: gene expression by RNA-seq

Decreased expression (4):
CAMSAP1 AREL1 NT5DC3 SPACA6

Gene list: AB-11-AY75_0.1uM
Dose=0.1uM, 5-(2,5-Dimethyl-pyrrol-1-yl)-2-hydroxy-benzoic acid, Pin1 Inhibitors targeting PIN1 (Novartis, 776870)
Link: https://pubchem.ncbi.nlm.nih.gov/compound/776870
